Organism: Homo sapiens
Source: Enrichr library LINCS L1000 Chem Pert
Set type: genes differentially expressed after treatment with a drug or compound
Resource: https://clue.io/

Up-regulated or higher (63):
OR10J1, ETF1, NCR3, ITGB1BP1, MEIS3P1, ITGB4, ING1, PPP1R14B, NOTCH1, REEP4, BATF, ABHD6, ABL1, COPS8, NPEPL1, NCR1, NAXD, MEAK7, ENSA, HAVCR1, ARID4B, MTMR7, GAP43, EXT1, IGF2R,
POLR2I, CLU, TM4SF1, INTS9, ADH5, NBR1, MARS1, CEP68, LSM14A, COPS7B, HTR3A, TBC1D1, DTNA, DLGAP4, ZNF329, RREB1, IL6ST, EPAS1, NRXN2, WNT7A, MIA2, PCBD1, SLC27A3, WSB2, COCH,
DSG2, CBFA2T2, INF2, SOX11, MT1G, NPHP4, RPA1, XBP1, MAP2K2, RTN3, CA3, TAOK2, KLF9

Down-regulated or lower (19):
- ABHD5 (abhydrolase domain containing 5, lysophosphatidic acid acyltransferase)
- ACTC1 (actin alpha cardiac muscle 1)
- APBB2 (amyloid beta precursor protein binding family B member 2)
- ARRB2 (arrestin beta 2)
- ASGR2 (asialoglycoprotein receptor 2)
- ASMT (acetylserotonin O-methyltransferase)
- ATXN7L1 (ataxin 7 like 1)
- CHCHD7 (coiled-coil-helix-coiled-coil-helix domain containing 7)
- COBLL1 (cordon-bleu WH2 repeat protein like 1)
- DHRS2 (dehydrogenase/reductase 2)
- FDFT1 (farnesyl-diphosphate farnesyltransferase 1)
- GABRA4 (gamma-aminobutyric acid type A receptor subunit alpha4)
- GATA3 (GATA binding protein 3)
- HCG4 (HLA complex group 4)
- HEMK1 (HemK methyltransferase 1, mitochondrial release factors N(5)-glutamine)
- IKBKB (inhibitor of nuclear factor kappa B kinase subunit beta)
- KYAT3 (kynurenine aminotransferase 3)
- RAB27A (RAB27A, member RAS oncogene family)
- UBE3C (ubiquitin protein ligase E3C)

Gene set: CPC020 HT29 6H-imodium-10.0
